Organism: Homo sapiens
Source: Harmonizome dataset LINCS L1000 CMAP Signatures of Differentially Expressed Genes for Small Molecules
Set type: small molecule perturbation
Association: gene-small molecule associations by differential expression of gene following small molecule perturbation
Measurement: gene expression by L1000 assay

Increased expression (38):
1060P11.3, AARS1, ASNS, AZGP1, CCND2, CLIC4, CXCL10, CYP1B1, CYP51A1, DCUN1D4, DDIT4, DEPTOR, DHCR7, DSE, EIF4EBP1, GARS1, GLUL, HERPUD1, HMGCR, HMGCS1, INSIG1, LEPR, MSMO1, MTHFD2, NIBAN1,
NSDHL, NUPR1, PCK2, PHGDH, PSAT1, SC5D, SLC38A1, SLC7A11, SQLE, STC1, TSC22D1, VCAN, VEGFA

Decreased expression (9):
ANXA5, CAST, EMP1, ID1, KLF4, LYPD1, PLAC8, PRKAR2B, SATB1

Set: BRD-A25004090_erastin_VCAP_6.0_h_4.8_um
